Organism: Rattus norvegicus
Source: Enrichr library DrugMatrix
Set type: genes differentially expressed in rat or human cells and tissues after a compound
Resource: https://ntp.niehs.nih.gov/drugmatrix/

Up-regulated or higher (311):
Timm13, Psmd3, Mgst1, Clns1a, Il2rb, Slc4a1, Gadd45a, Cdk1, Plpp2, Gatm, Cib1, Eif2s1, Crym, Cdo1, Pkd2, Adi1, Hacl1, Hmgb2, Rab11a, Hnmt, Polr2g, Hipk1, Sccpdh, Mtch2, Rnf5,
Thnsl2, Mbd3, Lrpprc, Eif5, Usp2, Pck1, LOC302085, Cbr4, Ppa1, Slc22a5, Gpha2, Herpud1, Mgat1, Pllp, Psmc5, Selenop, Inmt, Pgrmc1, Mmp2, Rps19, Akap4, Trir, Kcna2, Snx3, Rraga,
Rpl6, Atp6v1h, Mcee, Atp6v1c1, Ephx2, Mrps5, Pole4, S100a4, Higd2a, Bzw1, Timm23, C1h11orf58, Tpm4, S100b, Prom1, Nptxr, Rhoc, Ndufb11, Gsta2, Tprg1l, Kansl2, Canx, Nr3c1, Dapk1, Sc5d,
Baat, Leng9, Srrm2, Banf1, Slpi, Bsg, Selenof, Acsl4, Dio1, Rarres2, Idh3g, Cdc42, Dusp2, Pnrc2, Hoga1, Cycs, Nubp1, Fmo1, Agxt2, Tmed7, Hmga2, Tacr1, Ing4, Ces1c, Atp5mc2,
Gpx3, Txnip, Mat2b, Sert1, Slco1a1, Inhbe, C18h18orf32, Tns1, Slc27a2, Golga7, Gstp1, Rrp7a, Folr1, Prpsap2, Rab11b, Sars1, Ctsd, Psme1, Septin5, Ppp4r3a, Rai14, Isyna1, Vdr, Slc13a2, Pcbp4,
Apoe, Scn4a, Prdx1, Hrk, Trappc5, RGD1564906, Lage3, Ptpn7, Ppp1cc, Pcna, Septin4, Slc6a18, Tln2, Ndufb8, Khk, Yrdc, Hspe1, Comt, Nae1, Amacr, Arl1, Hspa8, Pnp, Asxl1, Psma1,
Tuba1b, Cyp1a1, Cops9, Gldc, Glyatl2, LOC103690178, Capn15, Itm2c, Tmem222, Hpn, Smim14, Pgam1, Psmb10, Vps25, Mrps7, Cstb, Adora3, Nedd4, Ptgds, Epcam, Spp2, Serpini2, Prdx2, Kmt2b, Papss1,
Mrpl17, Mrpl15, Pttg1ip, Ube2b, Ccng1, Dmac1, Ldhal1, Rps10, Prss8, Pfdn1, Msrb1, Mif, Alpk3, C5h1orf210, Hrg, Atp1b3, Scrn2, Abhd8, Maf1, Erp29, Psmb7, Hfe, Ghdc, Cpeb4, Asic3,
Bkgd, Fxyd2, Popdc2, Sar1b, Dcxr, Spon2, Pklr, Marchf6, Ibsp, Fkbp1a, Cyb5a, Dusp7, Shmt2, Ndufb10, Acsl3, Pbld1, Mrps31, Smad5, C9h2orf69, Grpel1, Nipsnap1, Tbca, Txn1, Mrps24, Mcrip2,
Trnt1, Slc7a12, Fbxo6, Tnf, Foxa3, Slc3a1, Igfbp5, S100a16, Stmp1, Mgat3, Cox14, Mag, Srsf11, Tmem14c, Pcmtd2, Nlgn2, Arf5, Tmem50a, Acsm2, Psmd11, Apoa2, Copb2, Dram2, Stx1b, Tff3,
Fth1, Sub1, Dao, Glod5, Pld2, Pecr, Hprt1, Taldo1, Kgd4, Olr1, Cd63, Zfp746, Iah1, Pabir1, Ndufs7, Dock8, Adra1b, H1f0, Serp1, Atp1a3, Csad, Akr1b1, Katnbl1, Ldha, Ttc1,
Abtb2, Dnpep, Perp, Pola2, Tspan12, Vps29, Lamtor1, Tarbp2, Atp5pb, P4hb, Slc22a12, Slc7a7, Cltrn, Sh2b1, Vps51, Slk, Pip5k1c, Mrps25, Bri3, Mrps23, Mpc1, Psma6, Sctr, Abhd14b, Faap24,
Sft2d1, Hal, Gadd45gip1, Cdc50a, Scoc, Flna, Muc17, Mtarc2, Cmpk1, Ppm1f, Macrod1

Down-regulated or lower (289):
Oplah, Kiaa1191, Sypl1, Cdipt, Tmem134, Rtcb, Pts, Vrk3, Eif3h, Ndufv2, Grhpr, Zfp36l1, C10h5orf15, Galm, Pitrm1, Myh9, Paxx, Lypla1, Ndufb5, Tst, Esd, Irf2bpl, Acads, Nme2, Camk2n1,
Os9, Fuca1, Anapc5, Mrps35, Apoo, Cotl1, Sod1, Eef1g, Ppp2cb, Wsb2, Atp5mf, Glul, Arl8b, Hsbp1, Tm9sf1, Hibadh, Rpsa, Csrp1, Etfb, Aadat, Hmgn1, Aif1, Ndrg1, Rps20, Col6a3,
Chmp5, Ptcd3, Sult1c2a, Sdhb, Ndfip1, Psma5, Kmo, Gstt3, Nudt4, C7h8orf82, Ip6k1, Rps8, Rps17, Ybx1, Upb1, Tspan3, Wdr1, Gclc, Wbp1l, Mgp, RT1-DMb, Atp5mc3, Uqcrh, Smpd1, Acss2,
L3hypdh, Ran, Ankrd13c, Slc25a30, Anpep, Aldh6a1, Mtss1, Kank1, Defb1, Spp1, Ggh, Ethe1, Ppcs, Fbp1, Psmd2, Cnn3, Son, Acat1, Clpx, Klk1b3, Bex3, Osgin1, Tpt1, Pah, Rab11fip3,
Sparc, Lrpap1, Chchd3, Tgm2, Lyz2, Akr7a3, UGT1A6, Nedd8, Elovl1, Plpbp, Calb1, Fahd2a, Rida, Slc4a4, Rbbp7, Rad23b, Ldhb, Pacc1, Rbis, Prph, Fam120a, Rnaset2, Cdv3l1, Sod2, Hdip1,
PTHR1, Tm9sf2, Bach1, Napa, Eps8, Tmed9, Cisd3, Akr1a1, Cxcl12, Dus1l, Egf, Atp1b1, Uba2, Tomm20, Gprc5c, Rreb1, Dpp4, Aspa, Mrpl27, Secisbp2l, Id2, Atp5f1a, Slc6a8, Churc1, Vmp1,
Gabarap, Tmem183a, Acyp1, Eef1b2, Chpt1, Mrpl11, Atp2b1, Psat1, Uap1l1, Ldhd, Retsat, Eef2, Stmn1, Palm2akap2, Rps3a, Snw1, Lamp1, Mxd4, Ewsr1, Park7, Rpl32, LOC690109, Eci3, Tpcn1, Ndufb7,
Pon2, Fbln5, Cfl1, Abhd17c, Gspt1, Pxmp2, Cyp2e1, Wdr83os, Thtpa, Bcap31, Rps15, Sec11a, Eif5b-ps1, Ybx3, Rnf130, C1qbp, Tor1b, Tsc22d1, Atp6v1a, Cd74, G6pc1, R3hcc1, Acy1, Rpl23, Rab6a,
Nop53, Tceal9, Sdcbp, Bag3, Bckdhb, Irak1, Sorbs1, Mrpl41, Ppfibp1, Rbm8a, Immt, Vegfa, Atp5mc1, Pmpca, Gbe1, Kdelr1, Ptpn11, Crat, Tmem150a, Rps6, Dalrd3, Rfk, Cltc, Trak1, Tgoln2,
Glb1, Cbs, Fbxw5, Amfr, Kdelr2, Epb41l5, Hexa, Pgcka1, Arl2bp, Psme4, Mpp1, Dync1i2, Vdac3, Atp5po, Cr1l, Ca2, Hnrnpk, Calml4, Ezr, Fam20c, Atp5f1c, Hnrnpm, Add3, Cops2, Cox7b,
Nit1, Zfp410, Sdf4, Ehd1, Sostdc1, Rps11, Gclm, Pcca, Cryz, Cmtr1, Umod, Cwc27, Dgkg, Prelid1, Ltap1, Mdh2, Nfib, Hmgb1, Ndufa3, Rbp1, Rpl39, Sptbn1, Commd8, Arhgap8, Rbm39,
Clta, Dyrk2, Rpl29, Auh, Nomo1, Pyroxd2, Selenoh, Ubl3, Snrpel1, Zc3h15-ps3, Enpep, Akap17a, Ninj1, Pcbp1

Gene set: Zomepirac-2.8 mg/kg in Saline-Rat-Kidney-1d
